# PHB1

Organism: Homo sapiens
Source: Harmonizome dataset CM4AI KOLF21J CRISPRi Gene Perturbation Atlas
Set type: gene perturbation
Association: gene-gene perturbation associations by differential expression of gene A following perturbation of gene B
Measurement: gene expression by RNA-seq

Increased expression (375):
IL17RA, TINAGL1, OSBP, EHD3, DDIT4L, PPARG, HEATR4, METRNL, MADD, ISG20L2, ELMO3, HGS, SPICE1, ANKRD18B, MICALL2, USF2, CASP8, IPCEF1, SOX12, CAPNS1, PRPF39, ZNF202, ZNF284, CFL2, RIT2,
MCM10, KDM3A, EIF2B2, TMEM14A, PIGV, ENPP2, NR1H3, CDA, COLEC12, WDR88, ADAMTS3, ZNF501, ATP6V1D, RELL1, HECA, ARV1, UCK1, C19orf25, NMU, CCDC33, NECAP2, AFMID, PFDN6, FAM229A, CSNK1D,
SYNDIG1L, WSB2, KIF27, NUDT14, SEC24C, PRDM14, GRIN2B, TPCN2, DDX28, MANEAL, LRRC69, RAPGEFL1, ADAT1, RPS6KA6, ETNK2, SLC20A1, ZNF880, LRRC2, ASB13, CDC45, NUDT4, EPHX1, SLBP, CCDC85C, FBXO5,
TRAM1, ZNF613, SMCR8, ZSCAN26, ZNF555, SENP3, PDE3A, D2HGDH, MOAP1, PJA1, SPC25, ZPR1, IGSF22, ZNF585A, STX1A, TECR, SEMA4G, ADGRG2, TIA1, MED26, ZNF606, TMEM192, ABCA9, ARAF, L3MBTL3,
SERAC1, XKR7, DOK5, LIFR, SFT2D2, TGDS, ZNF71, SLC66A3, ELAPOR2, MISFA, MTLN, NPIPB12, MRFAP1L2, AIRIM, REDIC1, TMEM250, ARMH4, INTS15, NFIB, CCN1, INTS11, RETREG3, HDGFL3, MTARC1, SEPTIN8,
TMEM268, AKAP19, MVB12B, FSIP1, ACP2, AMPH, MTMR7, RERG, ZNF570, STIL, RNF212B, ARID4A, CIDEB, CD40, ZSWIM5, SERGEF, AHNAK, SLC4A11, RAB42, SLFN12, CAPN10, PEX5, IRF1, ECI2, NAA38,
ADI1, NFKBIA, SOCS3, PHTF1, WBP1L, TOX2, PYROXD2, PDIK1L, GINS2, WIPF3, THOC6, ZNF23, RUNX1, COG7, PSMC3IP, ZNF512B, ZFP1, CACNG4, PTPRN2, TOR1AIP1, TUBG1, RUFY3, EFCAB14, WDR11, FAM204A,
KCTD18, GPC5, EDC3, TRPT1, GALK1, ARHGAP23, TM2D3, PXYLP1, PCTP, DMD, TARS2, BTN2A2, RILPL2, INSC, FBXO38, KIAA0513, PRKG2, ZNF621, SLC35F3, WDR73, PISD, TSPAN33, TMEM182, TYR, CEACAM19,
NOTCH3, EFCAB13, CMTM3, KCNC1, MPZL3, ACD, MRPS23, RBFOX3, ULK2, ENTPD5, SERP2, SLC35C1, USP18, HPSE2, THNSL1, OR2F1, RBAK, AGAP6, PCDH18, ANKRD52, EGR1, ENO2, LRP2BP, TEX15, EPHA3,
PWP2, SNAPC1, ERCC2, COL27A1, ARL4A, PLCD3, NID1, LAYN, CCDC74B, TADA2B, TBC1D19, CNKSR3, GCH1, SCRIB, KLHL42, SLC6A16, PDP1, TMED8, HTR1F, FANK1, TMEM254, SYNDIG1, BRAP, TAP2, KIF15,
ZNF836, SPIN3, CDYL2, CLN5, SKA1, EGLN3, RIOK3, PPP1R12C, LIN54, MSANTD3, PPP1R37, IL4R, DBP, CHST6, SP8, DERL2, FTSJ3, TSNAX, CAB39L, MCMBP, CCDC174, FGF2, MASTL, PFKFB4, CLEC2D,
ENTPD4, EYA1, MPHOSPH6, MLKL, ACAD11, LAMP2, COL5A2, EXD2, ALDH6A1, LPAR4, TMX4, SLITRK3, ARMCX2, APCDD1L, PURG, ZNF410, MT1E, FAM227A, ACAD10, TIMP1, CDC25C, UBR1, NAP1L3, HLA-B, ENKD1,
ACACB, CELSR2, CHAF1B, ARL6IP5, EXOSC1, TRPM4, GXYLT1, SH3BGRL3, KCTD3, PIP4K2B, ATP8B1, ING4, SRD5A1, YKT6, ATP8B2, GRM7, BMPR1A, MYO1E, CRY1, ECHS1, SP3, ITGAV, KIF1A, BNIP2, MDM4,
SIRAL1, QTMAN, ZFAND5, TRAPPC5, RPS16, DYNC1H1, MRPS34, TXNL1, GADD45GIP1, SIX4, OMD, NGDN, ARRB1, UBIAD1, GGA1, EEIG2, CD151, TMEM70, ZFP30, SAMTOR, UBFD1, ATP2B4, POLR2M, C3orf38, PKD1,
PHRF1, MTMR12, ZNF248, HMGB2, NTAN1, DHX16, DNPH1, AXIN1, SOCS4, RMDN1, CCL26, GALR1, SPG7, RALGAPB, LYSMD4, ARHGEF35, SCG3, GNPAT, HILPDA, PRXL2C, PLEKHF2, C6orf132, CSDE1, YTHDC1, HNRNPM

Decreased expression (320):
TRERF1, TOP2B, NT5C3A, GNAQ, TLE4, MRPS18C, NRXN3, ZNF589, ACLY, DEPDC1B, HTT, MCCC2, ATXN7, PDZD8, BRWD1, STEAP1B, NSUN7, BBX, ZNF397, CLASP1, ATP5MC1, RAD23B, CNOT4, ASPM, ATF4,
NME3, SPG11, SH3PXD2B, MZT2B, NUDCD1, TMED9, SEPTIN9, PIP5K1A, PRDX1, TBL1X, PLEKHJ1, RAB34, RCN1, TXNL4A, IER2, FAM171B, KLHL29, EMC4, EMC9, GTPBP1, RFTN2, GPRC5B, RNF149, VPS26A, TRIB1,
MAP3K4, COX15, ZNF616, PSMF1, LRSAM1, LYPLA2, BORA, ETV6, PPP5C, TBL3, CCDC136, ELMOD2, SLC71A2, PHPT1, NFU1, TMEM87B, RAD52, HIC2, RPUSD4, GLE1, SPPL2A, CA14, ABRAXAS1, ZNF682, HNRNPLL,
CABYR, TAF8, ARNT, DMXL1, HACD1, UQCC1, TUBA4A, PTK2B, FBXO25, CCDC32, POLR1H, NEMP1, PIMREG, EIPR1, MIX23, PRPSAP1, ASRGL1, GCA, AGK, SLC25A12, PPARGC1B, ZBTB46, PSMC3, CACNA1C, EPHX3,
RPP30, GABRA3, FSD1, FBXO3, UHMK1, ZBTB4, SLC25A17, FAM168A, TRANK1, ZNF90, TANC2, PMPCA, ZMAT3, RYR1, FNBP1, SENP1, ACBD5, RNF111, SLC7A2, PDXK, IPO8, PMM2, HIF3A, TYMS, SCPEP1,
STOX2, DOCK7, MGRN1, IGBP1, MYL12B, CEP120, GDI1, NFS1, MPHOSPH10, WDR18, TPD52L2, RND2, WDR70, IDI1, CSNK1G2, LLPH, QSOX2, CDK11A, APOO, NDUFAF3, CELSR1, GUCD1, TRIML2, SRA1, BAIAP2L2,
ITGA3, RIC8B, RNASET2, UBOX5, SLCO1A2, OLFML3, FUT8, ARL1, BROX, KLF3, PRKD2, MXRA7, LAMP1, ADAM17, CEP70, WWOX, SEC13, CCT7, KIAA0586, KIF5C, USP7, WDHD1, SQLE, EIF2S3, MAGI1,
SLC2A13, GARS1, CTNND1, AQR, ITSN1, MMP16, NPM1, PLEKHA5, LAMTOR4, CSTF3, ADCY2, ZRANB2, SMC3, TNKS2, CLASP2, SIN3A, SAV1, CPNE1, SMAD2, MSN, FAM13B, USP24, ZNF738, TRIB2, UBR3,
PSMD12, LYN, UIMC1, PDCD5, B4GALT6, RAPGEF2, AKAP10, VPS13B, MIPEP, CDH4, SF3B2, BUB1B, NREP, CDH1, CNOT1, SSBP1, NBDY, SKIC3, SPRED1, PHF5A, SFSWAP, BTBD7, FBXO22, HDAC3, RASA1,
CCNH, PFKP, ACYP2, TSEN15, VAT1L, FZD3, AATF, EIF5, PLEKHA1, CLOCK, RAC3, FANCI, TERF2, NCOA1, CAAP1, HDAC7, PLEKHG4B, SLC22A23, BMS1, LAS1L, GCDH, N4BP2, TIAL1, CDC34, ZFYVE21,
SORL1, TRRAP, HAPSTR1, AHSA1, MTRFR, ANAPC5, LIMD1, JPH4, SEC16A, METTL2A, OGFOD1, MGA, DGKB, GALNT12, ENTR1, RAB8A, MEST, REEP5, PRDM2, VLDLR, NDC1, MEF2A, TUSC2, MRPS6, HDAC9,
CTSL, NFE2L2, FANCD2, ROCK2, MBD4, CCNB1, PPP2R5C, TYW1B, MCM5, PIGU, NDUFS3, HOOK1, KCNMB4, ZBTB8A, BCL7C, CTNNBIP1, RAB29, TTLL5, ERP44, SCAF4, TMEM18, BAZ2A, STARD7, ACTG1, COPS9,
CDS2, DYNLT2B, DPH5, PLEKHG3, DPM3, EPN1, BABAM2, EMSY, C1orf122, ZNF138, MTX2, ANKRD36, FERMT2, P4HB, TMEM205, FUT9, MTREX, ZBTB1, MLF2, CNOT6
